# NR1D2 knockdown 96h HEPG2

Organism: Homo sapiens
Source: Enrichr library L1000 Kinase and GPCR Perturbations
Set type: genes differentially expressed after knockdown, knockout, mutation or overexpression of the named gene
Resource: https://clue.io/

Up-regulated or higher (300):
SRSF1 ELK4 FANCC SNRNP200 H2AC18 TNFSF11 LPAL2 C22orf31 KRT33A PRDM12 FSCN2 GALR2 PPT2 GAN LOC100093698 MYO7B STAG3L1 ZNF235 DYRK1B SUPT7L SLC5A2 GON4L SUGP1 RPL10 ZSCAN12
COQ8A GHSR QPCTL SRSF11 CENPO SPATA6L PPARD RBM39 ZNF324 TMEM39A PPP1CB PIWIL2 ETV7 NCLN ZNF335 TAF1C ZBTB7A SLC2A4 MAPK8IP3 DDX56 NEUROD4 RBP3 FAM182B AMELX SQLE
UTP25 SNHG20 IKZF1 BRF1 PRPF3 WNT10B CES1P1 ZNF276 LDLR IGFBP3 PPAN HNF1A ETV2 UMPS NACA CFAP410 LFNG MTA2 PPIEL GAPDHS POLG SEC14L4 TRPM3 LOC100294145 DDX42
SRRT DDO HCFC1 CACNA1B GOSR1 ARFGAP1 DCAF15 RPAIN TARDBP IGFALS EGFR VPS54 AGAP2 ADAM30 SPTBN5 GGTLC2 ZNF180 SC5D B3GAT1 CILK1 FGF21 BCL2 ZNF75D KRT19P2 MTOR
HERC3 MYBBP1A CREBZF MOB4 ETFB DCAF13 RUNX1 ZZEF1 ADAMTSL2 GABARAPL3 SMNDC1 KPNA1 NXPH4 NPFFR1 GDF10 MAST1 TAOK2 ABCC5 ADCY1 MYF5 HMX1 UBA7 NRF1 ORC3 CHST8
GOLGA2P5 IKZF4 PTGS2 DOC2B SKIL AKAP17A ARC TPP2 NPR2 UNC5C SLC16A8 STRADA KCNQ4 MIER2 DRD2 URI1 KCNQ1DN BPTF SLC19A4P JAK3 PITX3 RNF40 ZNF506 LUC7L MON2
KIAA0087 ZNF408 FER1L4 MAP3K7 HNRNPH1 FNDC8 FLJ11710 VWA7 KRTAP5-9 RGS2 SCN4A KRT31 MLL4 LMTK2 ORC4 XIAP MAMLD1 SF3B1 APC2 SLIT3 BEST1 SPRED2 LINC02249 ABL2 MAP3K13
PRRG4 KLKB1 L3MBTL1 RHBDL1 ZNF671 MROH7 MCF2L TP53AIP1 MYO10 SFSWAP AMH ZNF79 N4BP2L1 CCKAR EPB41L5 ANKMY1 CCDC9 ZNF222 NAB1 HTR6 NCOR2 ZNF614 FOXH1 MLXIPL FAT2
CALCR KRT37 C6orf15 CAPN10 DMWD DTX2P1-UPK3BP1-PMS2P11 BTN2A1 ZBTB5 VSX1 DIS3 SNTB1 RBM10 WDR59 CD6 FNBP4 NUDT7 C13ORF41 LINC00115 PDPK1 TP63 TLL2 KANK3 TAF4 DOP1A HOXD9
RANBP10 GPR12 LOC399491 CCT8L2 SIGLEC8 DAB1 KIAA0509 HNRNPA3 NOP14-AS1 STK3 MYL10 TBX2 CMKLR2 POU6F1 FBXL12 GML FZR1 GPATCH4 MEGF6 CLK3 PAK1 PDE6A TRIM62 E2F2 ALG13
SIM1 EXTL1 SDK2 UCKL1 SIRT2 NOL10 FUT5 EDA2R TRPV5 FAM182A ENTPD2 ASMTL-AS1 UBAP2L IBA57 PHIP ALX3 YIPF4 NDUFAF5 SMURF1 PIK3R3 APLNR DOCK10 LOC100507424 MAU2 ITPKC
H2BC11 CHRNA10 H1-6 BLZF1 ETV1 PRPF6 ZNF224 SGF29 UBR2 CCDC33 TMEM63A DTNB BAZ2A CCT8 TLX2 GPR31 IRS4 HOXA2 KCNJ5 LMF2 NPPA SGSM2 ATXN2L GPR157 ZNF551

Down-regulated or lower (300):
AAK1, ABCB9, ABCF2, ADAM18, ADARB2, ADGRV1, ADISSP, ADRA1D, AGTR2, ANKRD34C, AP4E1, ARHGEF26, ARHGEF5, ARL2BP, ARMC8, ASIP, ATF7, ATXN7L1, AVPR1B, AXL, B3GALT1, B3GALT5, BEAN1, BNIP1, BRD3OS,
BRSK2, BTG4, BTRC, C10orf95, C16orf95, CACNA1G, CADM4, CARD10, CASR, CCAR2, CCDC51, CCDC57, CCDC82, CCDC85B, CDC14A, CDH3, CDH8, CEACAM3, CEP85, CFAP46, CLUL1, CMKLR1, CNKSR1, CNOT8, COL14A1,
COL6A2, COX10, CPS1-IT1, CRELD1, CROCC, CRYBA1, CST8, CTAGE1, CXCR1, CYP2U1, DDX19A, DENND3, DESI1, DIAPH3, DIO2, DKFZP434C153, DLGAP1, DLGAP2, DMC1, DNAJA3, DNAL4, DOLPP1, DPF1, DPM2, DRICH1,
EEF1G, EFCAB6, EFNA4, EFR3B, EIF4G3, EPPIN, ERICH1, ESPN, EXOSC2, FAM120C, FAM124B, FAM224A, FBXO4, FBXO42, FBXW10B, FKBP1A, FLJ20712, FNDC4, FOXE3, FOXRED2, FSTL4, GAB1, GID4, GLP2R, GOLGA1,
GPATCH3, GPR137, GPR173, GPR52, GRIA4, GRIK4, GRIK5, GTF3C4, H2BC15, H4C13, HEMK1, HFE, HIF1A, HMGCL, HPS1, HS3ST3B1, HSF2BP, ID2B, IFNA1, IFNA2, IFNA6, IFT54, IGLV6-57, IKBKE, IL17RC,
IL33R, IRGC, ITGB1, ITPKA, IVD, KCNA4, KCNMB2, KCNQ3, KDM4D, KIF5A, KIR2DL2, KIR3DX1, LAMA1, LAMTOR2, LATS1, LDHAL6B, LGI2, LILRA1, LOC100130741, LOC100505960, LOC100507009, LOC57399, LRAT, MAP4, MAPK4,
MAST2, MATN1, MBL1P, MCC, MECR, MELTF, MGAT4C, MIEF1, MIP, MIR600HG, MKS1, MLXIP, MMP26, MMP27, MPI, MRTFA, MTNAP1, MTNR1A, MYCNOS, NAGLU, NCKIPSD, NDUFA2, NELFB, NFATC2IP, NOX3,
NPY2R, NR6A1, NTRK3, ODAD2, OGFOD3, OGG1, OR10H2, OR12D2, OR1F2P, OR2B6, OR2F1, OR2S2, OR3A2, OR7C2, OSGIN2, OVOL2, P2RX2, P2RX3, PADI4, PANK2, PAPPA2, PARD6B, PARP16, PATZ1, PDX1,
PEX26, PF4V1, PFN1, PIK3CB, PIK3R4, PIN1P1, PKD2L1, PLCB2, POLDIP3, PPARA, PRELID3A, PRKG2, PRO2012, PSG1, PSMD5, PSORS1C1, PTH, PVT1, RAB7A, RAD17, RANGRF, RBBP9, RBMS2, RECQL5, RFX3,
RNASEL, RND1, RORB, RPA2, RPL13, RPLP1, RPS13, RPS15, RPS24, SCN7A, SENP3, SFRP5, SGCB, SIGLEC5, SIGLEC7, SIL1, SIRPB1, SLC14A2, SLC24A1, SLC25A30, SLC39A1, SLC5A7, SLC67A1-AS, SLC68A1, SMG6,
SNAP23, SPAST, SPATA31C2, SSNA1, SSX7, ST7L, STIM1, STX7, TAF4B, TAF6L, TAOK3, TARS2, TAS2R7, TBC1D22A, TEDAR, TEX28, THOC5, THTPA, TIMM17A, TMEM258, TMEM94, TNIP2, TNK2, TNXB, TPP1,
TRMT9B, TRPM6, TTLL1, TUBA4B, TXNRD2, UBE2D2, UBTD1, ULBP1, URB2, VCPIP1, VPS33A, WNT8B, WT1-AS, ZBED4, ZBTB14, ZCCHC4, ZFP37, ZNF286A, ZNF385D, ZNF391, ZNF41, ZNF467, ZNF471, ZNF639, ZNRF4
